ipratropium bromide-2762
Homo sapiens, Enrichr library Old CMAP

Set type: genes differentially expressed after treatment with a drug or compound
Resource: http://www.broadinstitute.org/cmap/

Up-regulated or higher (100):
- OR3A3 (olfactory receptor family 3 subfamily A member 3)
- LOC730227
- MX1 (MX dynamin like GTPase 1)
- VIM (vimentin)
- LBP (lipopolysaccharide binding protein)
- PLLP (plasmolipin)
- DAO (D-amino acid oxidase)
- PAK6 (p21 (RAC1) activated kinase 6)
- OR2B6 (olfactory receptor family 2 subfamily B member 6)
- CHRNA6 (cholinergic receptor nicotinic alpha 6 subunit)
- MAP4 (microtubule associated protein 4)
- CXXC4 (CXXC finger protein 4)
- MZT2B (mitotic spindle organizing protein 2B)
- MYOD1 (myogenic differentiation 1)
- HCAR3 (hydroxycarboxylic acid receptor 3)
- DSPP (dentin sialophosphoprotein)
- PDLIM7 (PDZ and LIM domain 7)
- KREMEN2 (kringle containing transmembrane protein 2)
- TNFAIP2 (TNF alpha induced protein 2)
- LAT2 (linker for activation of T cells family member 2)
- ABCC3 (ATP binding cassette subfamily C member 3)
- SLC9A8 (solute carrier family 9 member A8)
- NPR1 (natriuretic peptide receptor 1)
- MYOF (myoferlin)
- TNFRSF11A (TNF receptor superfamily member 11a)
- VASH2 (vasohibin 2)
- SIRT5 (sirtuin 5)
- LOC100286937
- NR4A1 (nuclear receptor subfamily 4 group A member 1)
- CD48 (CD48 molecule)
- NEUROD1 (neuronal differentiation 1)
- SEMA4G (semaphorin 4G)
- OSBPL10 (oxysterol binding protein like 10)
- SARM1 (sterile alpha and TIR motif containing 1)
- VDR (vitamin D receptor)
- TRPM8 (transient receptor potential cation channel subfamily M member 8)
- TAP2 (transporter 2, ATP binding cassette subfamily B member)
- LOX (lysyl oxidase)
- ITGA2B (integrin subunit alpha 2b)
- PKNOX2 (PBX/knotted 1 homeobox 2)
- ELAPOR1 (endosome-lysosome associated apoptosis and autophagy regulator 1)
- ABCB8 (ATP binding cassette subfamily B member 8)
- TMEM63A (transmembrane protein 63A)
- HRH1 (histamine receptor H1)
- PLAAT1 (phospholipase A and acyltransferase 1)
- GMPR (guanosine monophosphate reductase)
- SCAND2P (SCAN domain containing 2 pseudogene)
- ALDOB (aldolase, fructose-bisphosphate B)
- KCNS1 (potassium voltage-gated channel modifier subfamily S member 1)
- KMT2D (lysine methyltransferase 2D)
- MAP2K5 (mitogen-activated protein kinase kinase 5)
- SEMA4A (semaphorin 4A)
- TM4SF1 (transmembrane 4 L six family member 1)
- ZBTB20 (zinc finger and BTB domain containing 20)
- TENM4 (teneurin transmembrane protein 4)
- TBKBP1 (TBK1 binding protein 1)
- NMT2 (N-myristoyltransferase 2)
- ATP6V0A2 (ATPase H+ transporting V0 subunit a2)
- DGCR8 (DGCR8 microprocessor complex subunit)
- HLA-DMB (major histocompatibility complex, class II, DM beta)
- MINAR1 (membrane integral NOTCH2 associated receptor 1)
- SPRR1B (small proline rich protein 1B)
- ZDHHC14 (zDHHC palmitoyltransferase 14)
- RELB (RELB proto-oncogene, NF-kB subunit)
- CD79A (CD79a molecule)
- POU4F2 (POU class 4 homeobox 2)
- GLIPR1 (GLI pathogenesis related 1)
- APC (APC regulator of Wnt signaling pathway)
- SLCO3A1 (solute carrier organic anion transporter family member 3A1)
- COL5A1 (collagen type V alpha 1 chain)
- GCNT1 (glucosaminyl (N-acetyl) transferase 1)
- ABI2 (abl interactor 2)
- PSD3 (pleckstrin and Sec7 domain containing 3)
- PKP2 (plakophilin 2)
- S100A8 (S100 calcium binding protein A8)
- GUK1 (guanylate kinase 1)
- ATF6B (activating transcription factor 6 beta)
- PAPPA2 (pappalysin 2)
- PORCN (porcupine O-acyltransferase)
- CCNO (cyclin O)
- GPER1 (G protein-coupled estrogen receptor 1)
- CES3 (carboxylesterase 3)
- DEF6 (DEF6 guanine nucleotide exchange factor)
- GABRD (gamma-aminobutyric acid type A receptor subunit delta)
- HOXC4 (homeobox C4)
- IGHA1 (immunoglobulin heavy constant alpha 1)
- CYP2C9 (cytochrome P450 family 2 subfamily C member 9)
- CD248 (CD248 molecule)
- QPCTL (glutaminyl-peptide cyclotransferase like)
- SLC12A3 (solute carrier family 12 member 3)
- HUS1 (HUS1 checkpoint clamp component)
- PODNL1 (podocan like 1)
- LINC00260 (long independently transcribed non-coding RNA 260)
- ZFPL1 (zinc finger protein like 1)
- SH2B1 (SH2B adaptor protein 1)
- TGM2 (transglutaminase 2)
- GJC1 (gap junction protein gamma 1)
- UGT2B15 (UDP glucuronosyltransferase family 2 member B15)
- DOCK6 (dedicator of cytokinesis 6)
- TRPC6 (transient receptor potential cation channel subfamily C member 6)

Down-regulated or lower (100):
- ADCY7 (adenylate cyclase 7)
- AEN (apoptosis enhancing nuclease)
- ANXA2P3 (annexin A2 pseudogene 3)
- ARID3B (AT-rich interaction domain 3B)
- ASB9 (ankyrin repeat and SOCS box containing 9)
- AXIN1 (axin 1)
- BACE1 (beta-secretase 1)
- CCDC88C (coiled-coil and HOOK domain protein 88C)
- CDKL3 (cyclin dependent kinase like 3)
- CEP170B (centrosomal protein 170B)
- CHMP6 (charged multivesicular body protein 6)
- CHRM3 (cholinergic receptor muscarinic 3)
- CISH (cytokine inducible SH2 containing protein)
- CLEC16A (C-type lectin domain containing 16A)
- CORT (cortistatin)
- CWC25 (CWC25 spliceosome associated protein)
- CYP1A1 (cytochrome P450 family 1 subfamily A member 1)
- DDIT3 (DNA damage inducible transcript 3)
- DENND4A (DENN domain containing 4A)
- DFFB (DNA fragmentation factor subunit beta)
- DGKE (diacylglycerol kinase epsilon)
- DNAL4 (dynein axonemal light chain 4)
- DRC8 (dynein regulatory complex subunit 8)
- DUSP2 (dual specificity phosphatase 2)
- EHHADH (enoyl-CoA hydratase and 3-hydroxyacyl CoA dehydrogenase)
- ELOVL4 (ELOVL fatty acid elongase 4)
- ENPEP (glutamyl aminopeptidase)
- EPHX2 (epoxide hydrolase 2)
- ETAA1 (ETAA1 activator of ATR kinase)
- EVPL (envoplakin)
- FAM50B (family with sequence similarity 50 member B)
- FGGY (FGGY carbohydrate kinase domain containing)
- FKBP10 (FKBP prolyl isomerase 10)
- FSTL3 (follistatin like 3)
- GALK1 (galactokinase 1)
- GID4 (GID complex subunit 4 homolog)
- GPR143 (G protein-coupled receptor 143)
- GPX2 (glutathione peroxidase 2)
- H2AC13 (H2A clustered histone 13)
- H4C4 (H4 clustered histone 4)
- INPP5B (inositol polyphosphate-5-phosphatase B)
- KLF3 (KLF transcription factor 3)
- KLHL36 (kelch like family member 36)
- LACTB2 (lactamase beta 2)
- LMNB1 (lamin B1)
- LZTS3 (leucine zipper tumor suppressor family member 3)
- MBNL3 (muscleblind like splicing regulator 3)
- MCUB (mitochondrial calcium uniporter dominant negative subunit beta)
- METTL16 (methyltransferase 16, RNA N6-adenosine)
- MINDY3 (MINDY lysine 48 deubiquitinase 3)
- MKNK2 (MAPK interacting serine/threonine kinase 2)
- MMP15 (matrix metallopeptidase 15)
- MMP9 (matrix metallopeptidase 9)
- MORC3 (MORC family CW-type zinc finger 3)
- MXD3 (MAX dimerization protein 3)
- NABP2 (nucleic acid binding protein 2)
- NAGPA (N-acetylglucosamine-1-phosphodiester alpha-N-acetylglucosaminidase)
- NDUFAF7 (NADH:ubiquinone oxidoreductase complex assembly factor 7)
- NPFFR1 (neuropeptide FF receptor 1)
- PIGL (phosphatidylinositol glycan anchor biosynthesis class L)
- PIP4K2B (phosphatidylinositol-5-phosphate 4-kinase type 2 beta)
- PLA2G15 (phospholipase A2 group XV)
- PLA2G3 (phospholipase A2 group III)
- PLCB3 (phospholipase C beta 3)
- PODXL (podocalyxin like)
- PTDSS2 (phosphatidylserine synthase 2)
- QSER1 (glutamine and serine rich 1)
- RASSF1 (Ras association domain family member 1)
- RBM28 (RNA binding motif protein 28)
- RCBTB1 (RCC1 and BTB domain containing protein 1)
- RDH14 (retinol dehydrogenase 14)
- RPAP1 (RNA polymerase II associated protein 1)
- RPL10L (ribosomal protein L10 like)
- RPL13P5 (ribosomal protein L13 pseudogene 5)
- SCAI (suppressor of cancer cell invasion)
- SEC61B (SEC61 translocon subunit beta)
- SETD1A (SET domain containing 1A, histone lysine methyltransferase)
- SLC22A4 (solute carrier family 22 member 4)
- SLC26A6 (solute carrier family 26 member 6)
- SNX16 (sorting nexin 16)
- SPSB1 (splA/ryanodine receptor domain and SOCS box containing 1)
- STX1A (syntaxin 1A)
- STXBP3 (syntaxin binding protein 3)
- TBC1D19 (TBC1 domain family member 19)
- TESC (tescalcin)
- TLE5 (TLE family member 5, transcriptional modulator)
- TMEM254 (transmembrane protein 254)
- TTF2 (transcription termination factor 2)
- ULBP2 (UL16 binding protein 2)
- UNC119 (unc-119 lipid binding chaperone)
- USP27X (ubiquitin specific peptidase 27 X-linked)
- VCPKMT (valosin containing protein lysine methyltransferase)
- XYLT2 (xylosyltransferase 2)
- ZBTB3 (zinc finger and BTB domain containing 3)
- ZC3H12A (zinc finger CCCH-type containing 12A)
- ZC3H3 (zinc finger CCCH-type containing 3)
- ZCWPW1 (zinc finger CW-type and PWWP domain containing 1)
- ZNF280D (zinc finger protein 280D)
- ZNF552 (zinc finger protein 552)
- ZW10 (zw10 kinetochore protein)
